Gene set: Prdm16 Ko Duodenal Crypts GSE121009 1
Species: Mus musculus
Database: Enrichr library RNAseq Automatic GEO Signatures Mouse
Study: GSE121009
Set type: genes differentially expressed between conditions of a GEO RNA-seq study

Up-regulated or higher (250):
Tgtp2 Gsn Ap3m2 Akr1b8 Tor3a Ifitm3 Btbd19 Phf11d Ifi44 Ces2f Slc34a2 Ereg Psrc1 Itpripl1 Gss Dyrk3 Smim3 Scmh1 Tnfrsf10b Zfp809 Zfp750 Dusp9 Usp18 Adss1 Icam1
Abcb1b Ifit3 Ltf Ly6a Psapl1 Tnfrsf18 Rbp1 Emp2 Etv4 Arhgef3 Gm5431 Polk Avpi1 Tgfbr2 Pierce1 Plaur Srgap2 S100g Tnfrsf12a Stat1 Dhx58 Gimd1 Bbc3 Pear1 Lrp8
Serpinb5 Krt15 Irgm1 Gbp3 Areg Ifi203 Casp14 Ggta1 Inf2 Zfp365 Scg2 Ddias Fam216a Trex1 Piezo1 Mx2 Hopx Mab21l3 Lpcat4 Isg15 Daxx Ankrd22 Ifi27l2a Plk2 Dennd2c
Aldh7a1 Pik3r3 Homer3 Bax Krt5 Rasal1 Dusp3 Kazn Sncg Cyyr1 Mx1 Ren1 Hsh2d Trim35 Dynll1 Adcy4 Cyp4f17 Ccng1 Slfn5 Hk2 Gm3636 Krt18 Trp53inp1 Abcg1 Trafd1
Tnfrsf1b Fgfbp3 Bst2 Cd80 Fosl1 Ldhd Hmox1 Mgmt Myd88 Mdm2 Crip2 Robo3 Shisa5 Edn1 Anxa5 Phlda3 Wwc2 S100a6 Ehd4 Dnase2a Tbc1d9 Epsti1 Ifit1 Znfx1 Stat2
Glipr1 Ak1 H2-T24 Parp11 Rnf169 Inka2 Tubb6 Batf2 Oas1b Oas1g Ccp110 Xaf1 Plxna1 Exoc4 Kank3 Esr1 Cpt1c Irf7 Ifit2 Prrg4 Esyt1 Nlrc5 Ccnd2 Ddx60 Ccnb1ip1
Myc Zmat3 Pld4 Mndal Oas1a Abca8b Oasl2 Slc4a11 Hap1 Rsad2 Ly6d Parp12 Mcam Il1rn Gcg Cd44 Gask1b Baiap2 Nr4a1 Bloc1s2 Man2a2 Sat1 Ppp1r13l Ly6e Ppl
Spats2l Gbp9 Rnf213 Gdf15 Oas2 Oas1f Sting1 Lgals3bp Enc1 Ripk3 Ifit3b Tmtc3 Gna15 S100a11 Pml Atg9b Mlkl Notch3 AW011738 Ctsd Herc6 Gusb Abcc4 Epha4 Sp110
Pgap1 Ecscr Slfn2 Tut4 Gtse1 S100a14 Pla2g5 Map3k6 Zbp1 Ptp4a3 Slc26a9 Aaas Agpat4 Oasl1 Anxa3 Hs3st1 Phlda2 Krt7 Btc Gm12250 Nox1 Btg3 Mboat1 Synj2 Sesn2
Oas3 Ddit4l Egr1 Rtp4 Ddah1 Ephx1 Phlda1 Grhl3 C4bp Klhl42 Krt23 Mecom Rps27l Paqr8 Ogfr Capg Fbxw9 Eda2r Ass1 Ercc5 Ifit1bl1 Flna Zfp385a Lmna Aen

Down-regulated or lower (250):
Gstm3, Syna, Sardh, Gvin1, Coq8a, Zmat1, Rnf152, Abcd3, Adh4, Fzd5, Selenbp1, Slc18b1, Slc1a1, Nrg4, Bco2, Hlf, Aldh1a1, Wnk2, Adh6a, Mgst2, Fam13a, Smpdl3a, Mroh2a, Btd, Shank2,
Fzd2, Mgst3, Ces2a, Slc13a1, Adh1, Add3, Rorc, Ppara, Atraid, Cyp2c29, Gvin-ps5, Pard3b, Tppp3, Arg2, Sema5a, Lmnb2, Cyp2j9, Ech1, Aspg, Msra, Tmt1b, Snph, Tcea3, Rxra, Pde3a,
Lrat, Mtch2, Cat, C1qtnf12, Rab43, Chchd7, Ces1e, Csrp2, Homer2, Retsat, Foxo4, Rdh7, Hba-a1, Wee1, GM21967, Aqp1, Slc37a4, Smad6, Hsd11b2, Hsd17b4, Hpgd, Tmtc4, Cdk2ap2, Ndrg1, Pank3,
Slc39a5, Olfm4, Nhs, H1f0, Pccb, Ros1, Prodh, Bmp3, Aldh1a7, Agpat3, Ugt1a1, Tnfsf13, Dpyd, AI464131, Gvin5, Blvrb, Clmn, Nxt2, Aamdc, Fbp1, Hmgcl, Isoc2a, Sypl2, Me2, Pllp,
Dock3, Pcca, Def8, Cyp2c66, Paqr7, Bri3bp, Pycard, Proz, Ybx2, Cracdl, Oat, Kbtbd11, Cndp1, Dhrs3, Deptor, Acer1, Vdr, Bche, Tfdp2, Gpr155, Ugt2b5, Aco1, Ces1f, Cd302, H2az2,
Cyp4f40, Gm27149, Bpnt1, Ugt2a3, Fcgrt, Dhfr, L1cam, Thoc7, Gvin-ps3, Pde8b, Pxylp1, Reg3a, Cyp39a1, Gstz1, Trim72, Farp2, Tmem230, Fut8, Svip, Lrp1, Idh2, Chpt1, Prelp, Pdxk, Gm28438,
Lclat1, Decr1, Tfrc, Otc, Atp5if1, Mcoln2, Cpt1a, Aldh1b1, Hdac11, Sult1d1, Acsl1, Zcchc14, Dhrs4, Akr1c14, Akr7a5, Slc44a1, Aldh6a1, Vwce, Pgap3, Neil3, Dhcr7, Vwa1, BC089597, Hadh, Ugt2b36,
Acp6, Pipox, Pyroxd2, Nat8f5, Agmo, Kdsr, Slc22a1, Pcyox1, Cd36, Nat8, Hbb-bs, Nr3c1, Zfp354a, Slc27a2, 2810408A11Rik, Slco2b1, Reg1, Dmbt1, Ocm, Jmjd8, Abhd18, Hba-a2, Tnfsf10, Otop3, Fgf1,
Hsd17b13, Eci1, Dao, Eci2, Fgfr3, Pigr, Fsd1l, Ttyh3, Pdk1, Acaa2, Abhd14b, Galk1, Khk, Tmem37, Rbp7, Tysnd1, Hbb-bt, Acat1, Pcdh19, Phgr1, Akr1e1, Abat, Usp2, Ugt1a7c, Mycn,
Vsig10, Thrb, Nlrp1b, Pex1, Ank, Macrod1, Aadac, Acadvl, Ms4a18, Hdhd3, Cyp2c68, Cmtm4, Dag1, Qdpr, Slc5a4b, Snrpn, Myo7a, Cpt2, Cth, Ddrgk1, Acy1, Dnah2, Mgat4b, Cbx2, Ugt1a9
